BRD-K13390322_AT-7519_SKBR3_3_h_0.04_um
Homo sapiens, Harmonizome dataset LINCS L1000 CMAP Signatures of Differentially Expressed Genes for Small Molecules

Set type: small molecule perturbation
Association: gene-small molecule associations by differential expression of gene following small molecule perturbation
Measurement: gene expression by L1000 assay

Increased expression (37):
PNKP PXMP2 CFB ADRB2 HP CRYAB AHNAK2 LTF EMP3 LAGE3 ALCAM SFRP1 CP CD24 UGCG 1060P11.3 NRIP1 TNFSF10 SPARC COPZ2 GLIPR1 TSPAN4 ID1 KDELR3 EREG
IRX5 GPC4 KRT14 LAMC1 QPCT PRAME MIA LAPTM4B MAOB MCL1 CXCL10 GPNMB

Decreased expression (34):
AGR2, BASP1, CALB1, CDC42EP4, CEMIP, COG2, ENTPD1, GALNT3, GATA3, HILPDA, IGFBP5, IGHD, IGL, IRS2, MAT2A, MMD, MYH11, NUP85, OLFM4, PALLD, PHLDA1, PNMA1, PPP3CA, S100P, SLC24A3,
SLC27A2, SLC2A3, SMYD2, SNAP25, SPRY1, TMEM100, TRIB2, TSPAN8, WT1
